CPC004 VCAP 24H-amiodarone hydrochloride-10.0
Homo sapiens, Enrichr library LINCS L1000 Chem Pert

Set type: genes differentially expressed after treatment with a drug or compound
Resource: https://clue.io/

Up-regulated or higher (10):
AK2 BATF GNB5 CNTFR DNAAF2 CDS2 CLN5 MSH6 CA12 ASS1

Down-regulated or lower (15):
- ARHGAP26 (Rho GTPase activating protein 26)
- CUL9 (cullin 9)
- DLEC1 (DLEC1 cilia and flagella associated protein)
- DNMT1 (DNA methyltransferase 1)
- HFE (homeostatic iron regulator)
- HSPG2 (heparan sulfate proteoglycan 2)
- IL16 (interleukin 16)
- L1CAM (L1 cell adhesion molecule)
- LPCAT4 (lysophosphatidylcholine acyltransferase 4)
- NR0B2 (nuclear receptor subfamily 0 group B member 2)
- PHC1 (polyhomeotic homolog 1)
- POU4F2 (POU class 4 homeobox 2)
- PRPF4 (pre-mRNA splicing tri-snRNP complex factor PRPF4)
- USP7 (ubiquitin specific peptidase 7)
- WASHC3 (WASH complex subunit 3)
